Gene list: CXCL8
Species: Homo sapiens
Database: Harmonizome dataset LINCS L1000 CMAP CRISPR Knockout Consensus Signatures
Description: chemokine (C-X-C motif) ligand 8. The protein encoded by this gene is a member of the CXC chemokine family. This chemokine is one of the major mediators of the inflammatory response. This chemokine is secreted by several cell types. It functions as a chemoattractant, and is also a potent angiogenic factor. This gene is believed to play a role in the pathogenesis of bronchiolitis, a common respiratory tract disease caused by viral infection. This gene and other ten members of the CXC chemokine gene family form a chemokine gene cluster in a region mapped to chromosome 4q. [provided by RefSeq, Jul 2008] (NCBI Entrez Gene Database, 3576)
Link: https://ncbi.nlm.nih.gov/gene/3576
Set type: gene perturbation
Association: gene-gene associations by differential expression of gene A following perturbation of gene B
Measurement: gene expression by L1000 assay

Increased expression (249):
GNG11 ADIRF TFPI2 RNASE1 BEX1 STK10 IFI6 IFI27 TSPAN13 TMSB15A CDKN1A PLIN2 IL13RA2 CANT1 BASP1 AZGP1 EGFL6 DNAJA3 XIC MGLL SAMSN1 ADGRF5 CXCL14 ACP5 MECOM
SCG5 CD36 GNAS APOLD1 MT1M RETREG1 PPP1R13B TENT5A DACH1 CLEC2B TSPAN8 RGS5 ISG15 IL6ST ARG2 ATP8A1 ADGRL4 CLGN BRD4 ACSL1 LSP1 CPB1 IFI44 CRABP2 PLA2G2A
ABCA8 CPM RGL1 DYNLL1 CLEC3B BRD2 LUM SEC61G NPY IFI44L MT1E PDGFD SMAD7 PFKFB3 SLC2A6 PRDX2 HLA-DPA1 BST2 SST ETS2 ALDH3A2 KLF5 TSPYL5 NPY1R SEPHS2
PSMA7 MARCKS AKR1B1 TM4SF1 RIT1 GIMAP6 FIS1 SV2C MMD PFDN2 ATP5ME ADAMTS1 RPL26L1 TAC1 PEG3 LCP1 CDC42 TPBG CYTIP CACNA2D2 CCL4 CYFIP2 HMOX1 UPP1 IRF9
MAGED2 BANP S100A4 EXT1 HCP5 NENF ZDHHC11 SNAI2 LGALS3BP DCLK1 EIF5A DNAJA1 FABP4 SERPINB6 PDK4 CDH5 FOSL1 NAA15 WASL SNX11 IFIT1 HLA-DRA MAST4 FXYD5 AKAP12
ECM1 TLCD3A RGS4 BEX3 CTSL ABAT SLC38A2 PEA15 PDCD6 SPP1 CYP4B1 RSAD2 CTH KIF5B SLC50A1 F2RL1 GUCY1A1 DRAP1 KRT14 DYNLRB1 MX1 TCIM NDUFS8 ARHGAP29 GPX1
CLDN5 LPCAT1 CTSK ERG RGS16 CAVIN2 NUPR1 RFTN1 PRKAR2B NPC1 PGF ELOVL5 CHMP4A STMN2 GNG5 CCL19 WTAP MAP2K1 DNAJC12 CSNK1A1 ADRA2A THBS4 DDIT3 ICAM2 GPR171
HAX1 ECHDC3 PSMD2 PDLIM4 TWIST1 RRAGC DNALI1 SLCO4A1 ERGIC3 NDUFS2 NSG1 MAFB TAX1BP3 EFNA1 PRSS23 TAF9 POLR3K ARF3 PCOLCE IFI30 ABCB1 HSBP1 NEAT1 DDRGK1 PRSS8
S100A13 NPTX2 MYC YY1AP1 XAF1 MLF1 KIF1A PRR7 SNHG32 STEAP4 DUSP4 PITX3 PON3 SPRY1 FOSB LY6E GOLT1B EMC3 NIT1 PPARG C21orf91 CSNK1D LRRFIP1 PELO CSK
BCAT2 IFI16 CREM MIR22HG AMH FAM30A CNPY2 MAGED1 NEU1 MLPH EIF6 MYLIP NEDD8 PNOC CNIH4 ATP1B3 CHP1 INPP1 GSTT2 COA3 RPS27L TBC1D4 KIAA0040 REC8

Decreased expression (250):
RPS4Y1, IKBKE, KDM5D, S100A8, ACTG2, AKR1B10, SPOCK1, KRT23, ELANE, MMP12, EIF1AY, GATM, CXCL5, ADAM28, LRP4, LTBP1, PPP1R3C, RNH1, DMD, KYNU, BHLHE41, MMP7, EFEMP1, CHPT1, SUB1,
STK38L, SLC24A3, GNAQ, IL2RG, TCF7L2, ALDH5A1, PADI2, SERPINF1, DCUN1D4, PRG2, CEMIP, RUBCNL, MS4A3, ZNF451, CRYBG1, CREB3L2, MEIS1, KCNMB1, AZU1, RNASE2, DST, SORL1, VTCN1, LTF, TMEM158,
SVIL, YBX3, RB1, FGFR3, FUBP1, GNPTAB, NIBAN1, NCK1, TPM2, SNCAIP, MEIS2, BACH1, WNT5A, TARBP1, FOXC1, GRB7, PSMD5, CNN1, LCN2, TLK1, HMGCS1, CDK14, CLDN10, NQO2, PTBP2,
YTHDC2, PRKCA, DDX3Y, RFC3, SPRR3, TBL1XR1, DMPK, ABHD10, CD1B, MYH11, CD1E, CSTA, H1-10, PTCH1, EFR3A, CYP1B1, RGCC, COL5A2, SYNE2, DERA, MPO, GPX2, TNC, SH3YL1, FABP7,
CYP27B1, ARHGAP32, MAP3K7, LYZ, TKTL1, FOXN3, CAV2, CAMK2N1, SEPHS1, CDCA4, PRP4K, PDZD8, ATP11B, NPM3, GPATCH8, MBOAT7, ADAM19, BUB3, FLNA, FERMT1, CLC, DEFB1, GABRP, NPR3, CETN2,
SDC1, CUTC, KRT6A, RCBTB2, SERPINA1, MTMR11, SLC9A6, ZFP36L2, TARDBP, MUC5B, ZNF264, ASMTL, POLD1, SQLE, KCNN4, PGAP2, VWA8, SDHD, UBE2N, NTS, CLEC5A, PLN, GAS1, KIF11, PHIP,
MZB1, ADM, MDFIC, TMPO, AFP, S100A7, NLRP2, SLC47A1, DCUN1D1, STEAP3, EGLN3, ELP1, BLM, OCRL, SPIB, UBR7, CD3E, PRKD3, CBR4, PJA2, SLC11A2, ARHGAP5, JAG1, PTHLH, PAK2,
CALB1, ATP2A2, HNRNPA3, FGF1, PSIP1, PTPRZ1, HACD1, BCAS3, DKK1, ADA, COL15A1, MOB1A, GUCY2C, TADA2A, CEP55, ANXA1, LPAR6, ANP32E, LMOD1, PRPF4, TRMT2B, PDE4B, MYBL1, GLG1, METAP2,
CBX7, NUP37, CYP26A1, ST13, API5, NOL8, ADD3, ACSL4, LAD1, PIGB, ACAP2, KLK10, LGR4, HLA-DOB, NOTCH3, SERPINB9, APOBEC3B, FGFBP1, RFC5, SNX4, PLAU, ADAT1, LIG1, PAQR3, C1S,
TRAPPC2, RNASE3, NPHS2, OPA1, SUCLA2, PNMA8A, VPS13C, MPHOSPH9, SLC16A1, CYP4F3, PIK3CB, TMEM38B, MYO1C, CELSR2, NACC2, PDZK1, SIRT3, IGF2BP3, RAI14, ZDHHC17, GALNT12, POLE3, KPNA3, SRC, ZC3H13
